Organism: Homo sapiens
Source: Enrichr library LINCS L1000 Chem Pert
Set type: genes differentially expressed after treatment with a drug or compound
Resource: https://clue.io/

Up-regulated or higher (14):
- ABL1 (ABL proto-oncogene 1, non-receptor tyrosine kinase)
- ADAMTS2 (ADAM metallopeptidase with thrombospondin type 1 motif 2)
- ARHGAP28 (Rho GTPase activating protein 28)
- ASPH (aspartate beta-hydroxylase)
- ATN1 (atrophin 1)
- ATP9B (ATPase phospholipid transporting 9B)
- CA12 (carbonic anhydrase 12)
- CFAP45 (cilia and flagella associated protein 45)
- CROCC (ciliary rootlet coiled-coil, rootletin)
- DBP (D-box binding PAR bZIP transcription factor)
- DSG2 (desmoglein 2)
- NAXD (NAD(P)HX dehydratase)
- NOTCH1 (notch receptor 1)
- ZMIZ1 (zinc finger MIZ-type containing 1)

Down-regulated or lower (14):
- ALOX5AP (arachidonate 5-lipoxygenase activating protein)
- ASIC2 (acid sensing ion channel subunit 2)
- BIRC3 (baculoviral IAP repeat containing 3)
- CACNA1I (calcium voltage-gated channel subunit alpha1 I)
- CNPY2 (canopy FGF signaling regulator 2)
- CUL9 (cullin 9)
- KAT8 (lysine acetyltransferase 8)
- L1CAM (L1 cell adhesion molecule)
- NRP1 (neuropilin 1)
- NRSN2 (neurensin 2)
- NRTN (neurturin)
- SLCO5A1 (solute carrier organic anion transporter family member 5A1)
- TCF12 (transcription factor 12)
- TLE6 (TLE family member 6, subcortical maternal complex member)

Gene set: CPC001 VCAP 24H-l-733,060 hydrochloride-10.0
